Organism: Homo sapiens
Source: Harmonizome dataset Tahoe Therapeutics Tahoe 100M Perturbation Atlas
Set type: drug perturbation
Association: gene-drug perturbation associations by differential expression of gene following drug perturbation
Measurement: gene expression by RNA-seq

Increased expression (100):
- HSP90AB1 (heat shock protein 90 alpha family class B member 1)
- SEMA3A (semaphorin 3A)
- MMP12 (matrix metallopeptidase 12)
- YAP1 (Yes1 associated transcriptional regulator)
- EEF2 (eukaryotic translation elongation factor 2)
- SEMA3C (semaphorin 3C)
- HMGA2 (high mobility group AT-hook 2)
- SCD (stearoyl-CoA desaturase)
- DCBLD2 (discoidin, CUB and LCCL domain containing 2)
- RRM2 (ribonucleotide reductase regulatory subunit M2)
- ITGB1 (integrin subunit beta 1)
- BIRC3 (baculoviral IAP repeat containing 3)
- AHNAK (AHNAK nucleoprotein)
- ANXA1 (annexin A1)
- NPM1 (nucleophosmin 1)
- LOC112694756 (uncharaterized LOC112694756)
- ADIPOR2 (adiponectin receptor 2)
- SPTBN1 (spectrin beta, non-erythrocytic 1)
- SERPINB2 (serpin family B member 2)
- CTNNA1 (catenin alpha 1)
- TXNRD1 (thioredoxin reductase 1)
- CLTC (clathrin heavy chain)
- EHBP1 (EH domain binding protein 1)
- IPO7 (importin 7)
- H1-0 (H1.0 linker histone)
- ERC1 (ELKS/RAB6-interacting/CAST family member 1)
- ERRFI1 (ERBB receptor feedback inhibitor 1)
- HSP90AA1 (heat shock protein 90 alpha family class A member 1)
- CALR (calreticulin)
- ASPH (aspartate beta-hydroxylase)
- VMP1 (vacuole membrane protein 1)
- ACTR2 (actin related protein 2)
- TAS2R14 (taste 2 receptor member 14)
- DYNC1H1 (dynein cytoplasmic 1 heavy chain 1)
- NFAT5 (nuclear factor of activated T cells 5)
- TPM3 (tropomyosin 3)
- PPP6R3 (protein phosphatase 6 regulatory subunit 3)
- DPYD (dihydropyrimidine dehydrogenase)
- ZSWIM6 (zinc finger SWIM-type containing 6)
- JMJD1C (jumonji domain containing 1C)
- EEF1A1 (eukaryotic translation elongation factor 1 alpha 1)
- UAP1 (UDP-N-acetylglucosamine pyrophosphorylase 1)
- PDGFC (platelet derived growth factor C)
- CUBN (cubilin)
- PTGES3 (prostaglandin E synthase 3)
- NLGN1 (neuroligin 1)
- HSPA8 (heat shock protein family A (Hsp70) member 8)
- WNK1 (WNK lysine deficient protein kinase 1)
- TENM3 (teneurin transmembrane protein 3)
- PDIA4 (protein disulfide isomerase family A member 4)
- EIF4G2 (eukaryotic translation initiation factor 4 gamma 2)
- WWOX (WW domain containing oxidoreductase)
- SYNE2 (spectrin repeat containing nuclear envelope protein 2)
- LPP (LIM domain containing preferred translocation partner in lipoma)
- STIP1 (stress induced phosphoprotein 1)
- CANX (calnexin)
- AKT3 (AKT serine/threonine kinase 3)
- HDLBP (high density lipoprotein binding protein)
- USP34 (ubiquitin specific peptidase 34)
- PCDH7 (protocadherin 7)
- FLNA (filamin A)
- UBR4 (ubiquitin protein ligase E3 component n-recognin 4)
- SMCHD1 (structural maintenance of chromosomes flexible hinge domain containing 1)
- SPATS2 (spermatogenesis associated serine rich 2)
- EIF4A2 (eukaryotic translation initiation factor 4A2)
- NCAPD2 (non-SMC condensin I complex subunit D2)
- PDE4D (phosphodiesterase 4D)
- ANKS1B (ankyrin repeat and sterile alpha motif domain containing 1B)
- HSP90B1 (heat shock protein 90 beta family member 1)
- HIVEP2 (HIVEP zinc finger 2)
- HNRNPA2B1 (heterogeneous nuclear ribonucleoprotein A2/B1)
- DST (dystonin)
- STAT1 (signal transducer and activator of transcription 1)
- HDAC9 (histone deacetylase 9)
- INTS6 (integrator complex subunit 6)
- IMMP2L (inner mitochondrial membrane peptidase subunit 2)
- ROBO2 (roundabout guidance receptor 2)
- GOLGB1 (golgin B1)
- TAF15 (TATA-box binding protein associated factor 15)
- DENND5A (DENN domain containing 5A)
- TBL1XR1 (TBL1X/Y related 1)
- FNIP1 (folliculin interacting protein 1)
- FXR1 (FMR1 autosomal homolog 1)
- AFF4 (ALF transcription elongation factor 4)
- ASXL2 (ASXL transcriptional regulator 2)
- TBC1D5 (TBC1 domain family member 5)
- EIF4G1 (eukaryotic translation initiation factor 4 gamma 1)
- HSPA4 (heat shock protein family A (Hsp70) member 4)
- ZBTB20 (zinc finger and BTB domain containing 20)
- APLP2 (amyloid beta precursor like protein 2)
- ERO1A (endoplasmic reticulum oxidoreductase 1 alpha)
- ZNF638 (zinc finger protein 638)
- CLDN1 (claudin 1)
- PRKDC (protein kinase, DNA-activated, catalytic subunit)
- HUWE1 (HECT, UBA and WWE domain containing E3 ubiquitin protein ligase 1)
- NEGR1 (neuronal growth regulator 1)
- NRXN3 (neurexin 3)
- SFTPA2 (surfactant protein A2)
- CRIM1 (cysteine rich transmembrane BMP regulator 1)
- LRMDA (leucine rich melanocyte differentiation associated)

Decreased expression (100):
TMSB10 AREG PTMA RPL35A RPS12 FTL RPS29 RPLP2 RPS3 MYL12B RPL37A RPS21 RPS19 NUCKS1 SLC2A3 ATP5F1B RPS23 RPL23 RPS24 RPL36 PFN1 NAP1L1 RPL37 CNRIP1 RPS13
RPL26 RPS16 RPL36A RPL9 RPS14 TPT1 RPL31 RPL34 VDAC1 RPS8 RPS27A HSPB1 RPL28 RBM25 RPLP1 RPL38 RPS25 SMURF2 EIF1 NR5A2 SLC38A1 MGAT4C ARL6IP1 RPL32 RPS20
KHDRBS1 RPS6 HMGA1 RBMX MYL12A IFIH1 RPL8 PCBP2 RPL27 RPL19 TAF1D ZNF804A RPS27 SRGAP1 S100A10 RPS15 SLC25A36 TOMM20 BTG3 S100A6 KRR1 RPLP0 YBX3 RPL7A UQCRB
EIF5B RASAL2 GARS1 COX4I1 WDR43 RPL11 S100A11 THOC2 TRMT112 DTNA RPL27A RPL5 RBM39 PABPC1 RPL12 DKK1 WSB1 RPS11 KPNB1 PTP4A2 MRPL51 RPS10 PDCD5 VIM HNRNPH1

Gene set: Oleic acid_A-427
Oleic acid perturbation in A-427 cell line (Tahoe Therapeutics)
